PDK2 knockdown 96h PC3
Homo sapiens, Enrichr library L1000 Kinase and GPCR Perturbations

Set type: genes differentially expressed after knockdown, knockout, mutation or overexpression of the named gene
Resource: https://clue.io/

Up-regulated or higher (300):
A4GALT, ABCC5, ABCD1, ACOX3, ADAM18, ADCY9, AGAP2, AGER, AGO2, ALPI, AMELX, ANGPT4, APC2, APOBEC1, ARHGAP6, ARMC7, ASMT, ATG5, ATP11A, ATP1B3, ATXN7, AVPR2, BAP1, BMP7, BRD1,
BRF1, C1QL1, C22orf31, CARS1, CASP2, CASZ1, CBLB, CBX8, CCDC40, CCDC51, CCDC57, CCDC70, CCNG2, CCT7, CD36, CDC34, CDH7, CDK16, CDK5RAP3, CDKAL1, CDKN2D, CEACAM3, CEMP1, CEP131, CEP170B,
CETN3, CGGBP1, CHD4, CHRNE, CHTOP, CLTB, COQ7, COX5A, CRTC1, CSK, CSNK1E, CXCL6, CYRIB, DAPP1, DCAF13, DCAF15, DCAF4, DCUN1D2, DDIT4, DDR1-DT, DDX51, DDX52, DHDDS, DLGAP2, DLX2,
DNAJC6, DPYSL4, DRICH1, DUSP26, DYNC2I1, E2F2, ECHDC2, EFNA4, EGR1, EPB41L4A, EPHA7, EPN2, ERC2-IT1, FAF2, FAM120C, FAM174B, FAM182B, FBXO46, FKBP5, FLT4, FOS, FOXL1, FSD1, FZR1, GALR2,
GATA1, GATA2, GDF11, GFRA1, GNAZ, GNL3LP1, GP6, GP9, GRB10, GRIA4, GRIK5, GRIN1, GRTP1, GTF2F1, GYPA, H1-5, H2BC11, HAP1, HAUS2, HOXA7, HOXC5, HPS1, IDUA, IGKV1-5, IGKV1D-8,
IL12B, IL23A, IMP4, INO80D, INTS3, IST1, JAK3, JPH2, KCNK7, KCNQ3, KDM4B, KIAA0408, KIF3B, KLHL28, KSR1, LATS1, LBX1, LOC100131825, LOC100272216, LOC284244, LOC399491, LOC647070, LOC80054, LOC92249, LRRFIP1,
MAFK, MAGOH, MAML3, MAP1A, MAP1LC3B, MAP3K11, MAP3K3, MASP2, MBD1, MBTD1, MED27, MGRN1, MINK1, MKRN3, MMADHC, MMP1, MOS, MPIG6B, MST1, MTHFR, MTSS1, MYH14, MYH15, MZT2B, N4BP2L2-IT2,
NACA4P, NCALD, NCAPH2, NCLN, NEUROG3, NF1, NMRK2, NOP2, NOX3, NR3C2, OR6A2, PCBP1, PDCD1, PDHA1, PDX1, PDYN, PHF20L1, PHLDB1, PIN1P1, PITX3, PKD2L2, PKM, PKP1, PLEKHA2, PLK2,
PNRC1, POLR2A, POU3F4, PPBPP2, PPEF2, PPRC1, PRDM9, PRKAA1, PRSS8, PTMA, PTMS, PVT1, RAB17, RAB6B, RABGGTB, RANBP3, RAP1GAP, RARB, REG1CP, REPS1, RFX1, RGS6, RPGR, RPL13, RPL23AP7,
RPL35A, RRN3, RSL24D1, RUNDC3A, RXFP3, S100A5, SACK1E, SCN11A, SCN7A, SEC14L4, SEC14L5, SEMA3D, SEMG2, SERPINA3, SERPINA7, SF3A1, SFRP5, SHC3, SIAH1, SIX2, SLC18A3, SLC24A2, SNAI1, SNRNP200, SPATA1,
SPTAN1, SPTLC1, SQSTM1, SRRT, ST8SIA5, STAG3L1, STX2, SYDE1, SYN3, SYTL2, TAF1C, TAOK1, TAOK2, TAX1BP1, TCP1, TCP10L, TEDAR, TLX2, TMEM164, TNPO2, TNPO3, TRBC2, TRPM8, TSC1, TSPO2,
TTLL5, TUBGCP2, TULP1, UBAC1, USP27X, VAX2, WDR25, WDR73, WRAP53, XIAP, XYLB, ZER1, ZFAND3, ZNF12, ZNF16, ZNF160, ZNF280B, ZNF335, ZNF446, ZNF629, ZNF768, ZNF771, ZNF780B, ZNF821, ZSCAN2

Down-regulated or lower (300):
ACP2, ACTA1, AKR7A2, AKR7A3, AMELY, ANGPTL3, ANKRD26, AOC4P, AP1AR, APOBEC3B, ARHGAP24, ARHGAP5, ARHGEF10L, ATG10, ATG12, ATP5PB, AVL9, B3GAT1, BAIAP2L2, BICD1, BLZF1, BMP8A, BMPR1B, BORA, C14orf93,
C5, CBY1, CCDC30, CCL22, CCR5, CD58, CDK1, CDO1, CELF3, CEP192, CHD1L, CHD9, CHEK2, CLEC1B, CLK2, CLN3, CMA1, CMC4, COL18A1, COLEC10, COLQ, CPED1, CPNE1, CREB1, CRISP1,
CSTF1, CSTF2T, CTNND2, CTRC, CYB561D2, CYLC1, CYP19A1, CYP2A7P1, CYP3A7, CYP4A11, DAO, DBF4, DDO, DEFB126, DHX29, DLEU2, DNAH2, DNAJB6, DNAJC22, DONSON, DZIP3, ECM2, EDAR, EEF1E1, EFR3B,
EGR4, EIF2B3, EIF2S2, EPS15L1, ERAP1, ERCC8, FABP2, FAM186A, FANCG, FCHSD2, FGA, FGF23, FGL1, FKTN, FOXL2, FRMD4B, FTSJ3, GABRA6, GALT, GFER, GMPR2, GNPDA1, GPATCH2, GPC5, GPN2,
GRIN2B, GSPT2, GSTM4, GTF2H1, GUSB, HAND2-AS1, HDAC6, HEMK2, HIRIP3, HMGB1, HOOK1, HSF2BP, HTRA2, IFT25, IL18R1, ITGA2, IVD, JPT2, KCNAB3, KCNMB1, KLHL20, KRT35, KRT83, KRTAP2-4, LAMA5,
LARP7, LDAH, LEF1, LGALS2, LGI2, LOC100130741, LOC100505650, LOC100506469, LOC730227, LTC4S, LUZP4, LYPLA1, MAN1A2, MCF2L2, MCM2, MCM5, MCM6, MCM9, MED21, METTL5, MGAT4C, MMP27, MNAT1, MRE11, MRPL40,
MRPS16, MRPS27, MS4A5, MSH3, MSH6, MTO1, MUS81, MVP, MYO3A, NELL1, NEUROG1, NOP56, NPC1L1, NR2C1, NSMCE4A, NSUN7, NXT1, OR2J2, OR2S2, OR2W1, OSBPL11, PARN, PATZ1, PCBD1, PCDHGA8,
PDS5B, PFKFB1, PJA2, PLA1A, PNLIPRP1, POPDC2, PPFIA1, PPP1R9A, PPP2R5A, PPY, PRDX3, PSMA1, PSMD2, PSME3IP1, PTENP1, PTPRJ, RAB2A, RAB3GAP2, RFC2, ROBO4, ROR1, RPL13A, RPL18, RPL37, RPL39,
RPL39L, RPL7A, RPL9, RPP14, RPS12, RPS15, RPS16, RPS3A, RPS6, RRH, RTCB, RTF2, RUNX1T1, RYR2, SAGE1, SAMSN1, SCTR, SDF4, SEC22A, SEC31B, SEMA4D, SERINC3, SERINC5, SFRP1, SGCB,
SH3BP2, SH3YL1, SHOX2, SIK2, SIRPB1, SIRT5, SLC13A2, SLC16A10, SLC20A2, SLC22A4, SLC23A2, SLC25A11, SLC25A22, SLC25A30, SLC29A1, SLC2A9, SLC35F2, SLC4A8, SNAP25, SNX4, SNX6, SPINT3, SPOUT1, SRD5A2, SSBP2,
STAMBPL1, STUM, SURF2, TAF2, TAPBPL, TAS2R7, TCHH, TEDC2, TEX13B, TEX30, TEX41, TFCP2, THEM6, TIA1, TLR7, TMED7, TMEM168, TMEM80, TMEM8B, TNFRSF21, TNFSF12, TNK1, TOPBP1, TPSD1, TRBC1,
TRMT1, TRPV1, TTC4, TTLL3, TUBA8, TUBGCP5, TYRP1, UBA2, UBE2I, UBR7, URB1, URB2, USP53, UTP18, VAMP3, VPS13B, VPS45, WASHC5, YIPF5, ZBED5, ZBTB11, ZFY, ZMYM3, ZMYM6, ZNF702P
